Characterization Role Elongin Dld1 GSE145368 1
Homo sapiens, Enrichr library RNAseq Automatic GEO Signatures Human

Study: GSE145368
Set type: genes differentially expressed between conditions of a GEO RNA-seq study

Up-regulated or higher (250):
DHRS4L2, STAT5A, MPPED2, RP11-83A24.1, NME2, NT5M, TSNAX-DISC1, ATP2A3, RPL36A, PTPRC, PLA2G4B, ZNF577, FPR1, SYT8, AC013262.1, CTAGE4, MROH3P, CCDC180, RP11-495P10.10, C20orf144, CEACAM22P, TRIM31, GAL, RPL12, RP11-34P13.15,
SIK1, RPS20, MSH5-SAPCD1, PPP1R26P1, ENHO, HMGB1P8, TSPAN4, RAB28P5, RPL39, POU5F1, RP11-435I10.4, MST1L, LLNLF-173C4.1, MRLN, LIPM, GOT2P3, PMF1-BGLAP, SNF8, GBP5, ACTG1P10, FMNL1, TTLL10, FCAR, GALNT16, VWCE,
CTC-260F20.3, RP4-734P14.4, SYS1-DBNDD2, NSG1, CTD-3138B18.4, AFF3, AC245100.1, ERICH6B, ARMH4, RP11-756A22.7, XX-FW81066F1.2, CTB-102L5.4, TRIM39-RPP21, AC003006.7, RPS19P3, ABTB1, MTHFD2P1, RP1-228P16.1, RPL13P12, AC000041.8, ITGA11, AC007325.2, TMEM187, RP11-172F4.2, ZBTB8OSP2,
USP41P, RGPD5, LUZP6, TMEM130, MRM1, CFL1P5, FRG1GP, SYNE4, FOXD4L3, AC241585.1, NOXO1, RIC3, TUBG2, RPL21P75, EML1, CEP170P1, RPL5P17, CD84, OR51E2, RPS10, UPK3BL1, RPL7P33, RP11-887P2.3, CH17-64J14.4, CTCFL,
KRTAP3-1, USP50, RP11-829H16.2, RP11-345K20.2, SLFN13, CTBP2P8, RPL7AP4, CLEC18A, RIMKLBP1, RPA4, RP11-166B2.1, TFF1, COPS9, SVIL2P, KNOP1P2, ALDH8A1, ITK, SHOX, ABCA10, CTD-2369P2.12, RPL8, PLA2G2D, RPL36, RP11-949J7.8, NR1I3,
KLRD1, ADCY5, NAT14, PPP1R3G, NDUFC2-KCTD14, MST1P2, RPS28P7, ATP5F1AP10, GCOM1, RPS4X, SUMO2P1, F8A3, RPS15A, ATAD3C, PRSS8, ZDHHC11B, METTL25B, RP1-21O18.3, ICAM4, RPS5, PRADC1, RP4-775C13.1, AC008565.1, RPL31, AC016708.2,
RP11-572P18.1, ZFP82, RP11-298I3.5, PIGY, TRMT112, CTD-2287O16.1, AC073072.7, HERC2P5, STARD3, RNF223, SFRP5, CIMIP5, HNRNPA1P35, AC007969.5, RNASE4, RFX1, TAS2R19, RP11-96C23.11, SYP, KRT10, WAS, USP2, ZFR2, LY6G5B, UBE2SP1,
FOXP3, CD68, ZNF681, UBE2L4, AP000936.1, EFCC1, SAA1, CTB-63M22.1, AC007318.5, CH507-9B2.9, COMP, CYP2D7, CST3, SLC2A6, MS4A4E, RPL41, SLX1A, RPL3, RPS12, DPP6, RP11-201O14.1, BST1, RP11-188C12.2, PMFBP1, TIMM17B,
AC002543.2, SDF2, RPL21P135, HOXD11, RP11-777J24.1, PDCD5, OPRD1, PHB1P12, RP11-22B23.2, LENG9, CCR4, COMMD6, RP11-762I7.5, C17orf78, ETHE1, AC093826.1, XYLT1, SH2D6, PCDHGA1, SS18L2, DCXR, RPL12P4, AC243687.1, RP11-90P5.1, PLAT,
EFEMP2, TMEM191B, RP11-641D5.1, ANXA13, RPS26P11, GAPDHP67, ZNF593, RPS9, RPL6, PBOV1, TRPM3, SCART1, CTD-2666L21.3, NPIPB4, SCNN1D, RPSAP36, NHLH1, AC004057.1, AC005255.3, KLRK1, CDPF1, BMS1P17, RP11-235D19.2, C16orf86, LIN37

Down-regulated or lower (250):
CCDC74B, RP11-343C2.9, PAICSP4, ARHGAP5, RPL7P26, RP11-903H12.5, GSTT2, CNR2, RPSAP47, CH17-232I21.1, PIKFYVE, KRT18P14, SLC2A3P1, ZNF223, DYRK3, RPSAP76, FNIP1, UBE2F-SCLY, ASB14, RP11-550F7.1, RP11-111H13.1, BFSP1, CATIP, HOOK1, GCFC2,
NBEA, MYCBP2, HNRNPA1P10, AC115617.2, MGAM2, AL135787.1, GATD3, PCBP2P1, H4C11, CDC42EP3P1, SMG1P3, RP11-432B6.3, AC022210.2, KRT8P1, PEX5L, MISFA, NPM1P30, RPL12P32, SNX25P1, AK4P1, RP11-325O24.5, AC026348.1, RP11-737O24.3, HHIP, AC010642.2,
RPL13AP25, RP1-27O5.3, EMCN, NPTX2, ITGAV, PCDHGA10, BOLA1, POU6F2, TUBBP6, ZFY, HNRNPA1P2, TSTD3P, HSPD1P7, RAET1E, RP11-507K12.1, RAPGEF6, MTND4P24, RPL6P27, VXN, RP11-50E11.2, SLFN12L, RP11-542C16.2, UBE2FP3, RP1-278E11.3, AHNAK,
FLACC1, LPAR4, PBRM1, RNF103-CHMP3, PTMAP8, RGPD3, FAM91A1, DENND4C, PPIAP16, SLC4A9, EPG5, UGT1A10, CCDC40, FAM153CP, ABC7-42404400C24.1, MED13, CEND1, AC013268.3, RPL3P3, RP11-553N16.1, CNTF, RPSAP12, GAPDHP73, RP11-244F12.1, RIMBP3,
CTD-2192J16.24, RASGRP4, CPN2, CTD-2331H12.8, CTB-47B8.1, H3C13, ZNF701, PHIP, RPL9P25, CTC-471F3.5, GPR68, MTUS1, MRPS18AP1, TCAF1P1, TICAM2, RP11-673C5.1, SIX4, RP5-1022E24.6, MYCBPAP, MTND4LP1, BTBD8, NCALD, IPMK, RPS27AP1, TBR1,
SLX1B, RP11-364L4.1, KRT18P52, RP11-228M15.1, RP11-536L3.4, AHR, FMO4, RPSAP3, SLC4A7, PTCH2, USH2A, RP11-152F13.13, RPL4P4, RP11-1415C14.4, PWP2, RP11-193E15.4, FAM186B, BRCA2, HNRNPA1P15, RPSAP5, CSNK2A3, RPL7P32, EEF1A1P29, HSPE1-MOB4, VAV1,
RPL5P9, SMG1P4, RPL17P20, ANOS2P, TNKS2, GOT2P2, G2E3, CTD-2021K4.1, RPS4XP5, RPSAP4, MAS1, RPL7AP7, SGMS2, AC073063.10, RP11-796G6.1, CDK17, CD38, RP11-83J16.1, CD209, TASOR2, FAM9B, HNRNPA1P64, FAT1, RP11-195E2.2, PAPPA,
RYKP1, PCDHAC2, ZNF302, SRGAP2C, ERCC6L2, TMSB4XP8, TPT1P4, CTD-3214H19.12, YBX1P1, H4C5, NPM1P39, MFAP3, EEF1A1P5, CFAP97, PGM5P2, DMD, PMS2P10, HSPA8P11, RPS26P13, SLC5A5, CLDN20, CLEC18C, WSCD1, MYLK3, TAOK1,
STXBP5, TPM3P8, PLCL2, DGKZP1, BAAT, CFAP144, RP11-566K11.2, RP11-1319K7.1, BZW1P2, CTD-2583A14.9, RP5-864K19.6, RP13-88F20.1, AC241377.1, RPL3P2, KRT18P28, ASPM, FBXL13, RPS13P2, RP1-309K20.6, ANKS4B, LDHBP2, TRAK2, RP11-570P14.1, CFAP96, ZBED6,
RPL10P3, EEF1A1P28, ENPEP, ZDHHC21, AL109923.1, RPS15AP1, HNRNPA3P1, RPL21P119, SP4, AC009245.3, YPEL5P2, XPO1, GOLGA8N, BTBD7P1, RP11-217O12.1, RP11-475C16.1, ZBP1, LMNTD1, RP11-378J18.10, CFL1P2, RP11-347C12.3, KRT18P57, CPEB2, CDH15, MAP4K1
